# GRIPAP1

Organism: Homo sapiens
Source: CM4AI KOLF21J CRISPRi Gene Perturbation Atlas, Harmonizome

Up-regulated genes (217):
MRGPRX3, TMC2, ADGRA1, GLTPD2, PKHD1L1, GPR61, NELL2, GALNT17, CAPSL, OR5P2, PTPRA, ACOX2, TEKT5, NOTCH1, ILRUN, GALNT5, LY6G5C, USP50, CX3CR1, TSPAN32, PRDM6, SIX6, SEMA6A, DEFB131B, GRM7,
KIF12, HIPK3, LDB3, TBC1D5, SF3B3, PPP1R37, OR52A5, SPOCK2, IL36B, PLA2R1, OR2T8, ADAM20, F2RL2, OR8S1, OR11G2, EFCAB12, RSPH6A, ADAMTSL2, MRAP, AGT, CHAT, ACSL5, DES, GH2, CALHM1,
LRRC59, SLC25A37, BAK1, PALMD, NLRP3, RIGI, ERAP2, ZNF732, HDGFL3, SMIM22, GPR35, MTCH2, KLHL2, RASGRF2, PCDHB12, SLC20A2, GRM6, FAP, ACTL8, TBPL2, C11orf87, S100A1, SPATA46, GALNTL5, SCN9A,
PPP1R3G, LRRC71, SDR9C7, PROP1, CDK14, MEFV, KHDRBS2, JSRP1, RER1, SPDYE11, SPNS2, OR52N5, CACNG8, ZNF366, C2orf80, PRSS57, MAGEB17, AMDHD2, CDH23, PENK, LIPC, HTR1E, STARD6, CYP20A1, UBE2U,
PAX6, ITPRID1, MMP12, CAMK2A, HSP90B1, NHLRC4, EDAR, CFAP157, GOLGA8K, AP5S1, TMEM86B, ENTPD8, H1-6, SLC22A13, ZNF324B, GREM2, RNASE10, PITX2, CPVL, SLC9A3, PDCD1LG2, PTGER1, AMER3, EIF2S3B, PRSS38,
CTAGE9, FRK, PSAPL1, DPPA2, PIK3R6, SNN, HIGD2B, ERVW-1, DNASE1L2, DBN1, ABCG4, DCP1B, PBOV1, MAGED4, P2RX5, PTGER2, APOL6, DOK4, CPB2, FAM90A11, CCDC154, H2BW2, DCAF8L2, ACAA1, EDEM3,
HUWE1, LIMK1, CXCL2, IL21, MAL, SACK1A, DCUN1D3, PCDHGA4, PRKCQ, CFI, GBP6, RIMBP2, PCDHGB4, HES7, PDRG1, TMEM151A, KLRK1, KLK14, CSTL1, MIP, GPR6, APOC2, GPR68, LILRB3, MARCOL,
OR9Q1, MED24, GMFB, SSTR4, TAS2R5, ASB9, FUT5, NR6A1, AIPL1, ZNF678, BTG4, KLHDC3, DTNB, ZP2, NCOA6, IZUMO1, LOC124902436, GALNT9, FBXO15, ZC2HC1A, TLDC2, TRIM56, OXER1, OR52N4, SPEGNB,
LRRC32, ERICH4, TSHZ1, CPB1, ABCC11, LURAP1, SLX1B, MYO6, SHBG, GOLGA8T, FANCI, SCNN1B, RBM12B, SLC6A3, FZD1, CSAG1, ARSH
